Organism: Mus musculus
Source: Enrichr library SysMyo Muscle Gene Sets
Set type: genes differentially expressed in disease samples or models against controls
Resource: http://sys-myo.rhcloud.com/

Down-regulated or lower (85):
- Folr2 (folate receptor beta)
- Tmem25 (transmembrane protein 25)
- Apbb1 (amyloid beta precursor protein binding family B member 1)
- Entpd5 (ectonucleoside triphosphate diphosphohydrolase 5)
- Mtr (5-methyltetrahydrofolate-homocysteine methyltransferase)
- Syde2 (synapse defective 1, Rho GTPase, homolog 2 (C. elegans))
- Mmp15 (matrix metallopeptidase 15)
- Dhrs7c (dehydrogenase/reductase 7C)
- Idh1 (isocitrate dehydrogenase 1 (NADP+), soluble)
- Tmx1 (thioredoxin-related transmembrane protein 1)
- Gdpd5 (glycerophosphodiester phosphodiesterase domain containing 5)
- Kcnj3 (potassium inwardly-rectifying channel, subfamily J, member 3)
- Vwa8 (von Willebrand factor A domain containing 8)
- Pex11a (peroxisomal biogenesis factor 11 alpha)
- Cyp4b1 (cytochrome P450, family 4, subfamily b, polypeptide 1)
- Plbd1 (phospholipase B domain containing 1)
- Pcnt (pericentrin (kendrin))
- H2-Ab1 (histocompatibility 2, class II antigen A, beta 1)
- Hadh (hydroxyacyl-Coenzyme A dehydrogenase)
- 2310040G24Rik (RIKEN cDNA 2310040G24 gene)
- Mustn1 (musculoskeletal, embryonic nuclear protein 1)
- Emilin2 (elastin microfibril interfacer 2)
- Sccpdh (saccharopine dehydrogenase (putative))
- Fitm1 (fat storage-inducing transmembrane protein 1)
- Retnla (resistin like alpha)
- Fhl2 (four and a half LIM domains 2)
- Smco1 (single-pass membrane protein with coiled-coil domains 1)
- Ezr (ezrin)
- Akt1 (Akt serine/threonine kinase 1)
- Ccdc141 (coiled-coil domain containing 141)
- Fcna (ficolin A)
- Agtr1a (angiotensin II receptor, type 1a)
- Klhdc8a (kelch domain containing 8A)
- Iigp1 (interferon inducible GTPase 1)
- Rasl10a (RAS-like, family 10, member A)
- Galnt15 (polypeptide N-acetylgalactosaminyltransferase 15)
- Chd6 (chromodomain helicase DNA binding protein 6)
- Galm (galactose mutarotase)
- Ucp3 (uncoupling protein 3 (mitochondrial, proton carrier))
- Spryd7 (SPRY domain containing 7)
- Reep1 (receptor accessory protein 1)
- Lrtm1 (leucine-rich repeats and transmembrane domains 1)
- Mlf1 (myeloid leukemia factor 1)
- Osbpl1a (oxysterol binding protein-like 1A)
- Rnf207 (ring finger protein 207)
- Acaa2 (acetyl-CoA acyltransferase 2)
- Oxa1l (oxidase assembly 1-like)
- Dhrs11 (dehydrogenase/reductase 11)
- Pde1c (phosphodiesterase 1C)
- Lmo7 (LIM domain only 7)
- Prkab1 (protein kinase, AMP-activated, beta 1 non-catalytic subunit)
- Ttll1 (tubulin tyrosine ligase-like 1)
- H2-DMa (histocompatibility 2, class II, locus DMa)
- Fgf16 (fibroblast growth factor 16)
- Fbp2 (fructose bisphosphatase 2)
- Trmt5 (TRM5 tRNA methyltransferase 5)
- Abracl (ABRA C-terminal like)
- Slc25a22 (solute carrier family 25 (mitochondrial carrier, glutamate), member 22)
- Ces1d (carboxylesterase 1D)
- Tmem164 (transmembrane protein 164)
- Smim3 (small integral membrane protein 3)
- Abhd18 (abhydrolase domain containing 18)
- Efnb3 (ephrin B3)
- Proser2 (proline and serine rich 2)
- Acot1 (acyl-CoA thioesterase 1)
- Rpl3l (ribosomal protein L3-like)
- Ca14 (carbonic anhydrase 14)
- Gpr22 (G protein-coupled receptor 22)
- Rbfox1 (RNA binding protein, fox-1 homolog (C. elegans) 1)
- Prepl (prolyl endopeptidase-like)
- Dctn6 (dynactin 6)
- Noct (nocturnin)
- Clcn3 (chloride channel, voltage-sensitive 3)
- Obscn (obscurin, cytoskeletal calmodulin and titin-interacting RhoGEF)
- Lyve1 (lymphatic vessel endothelial hyaluronan receptor 1)
- Colec11 (collectin sub-family member 11)
- Cish (cytokine inducible SH2-containing protein)
- Gpt (glutamic pyruvic transaminase, soluble)
- Dsg2 (desmoglein 2)
- Dusp18 (dual specificity phosphatase 18)
- Adhfe1 (alcohol dehydrogenase, iron containing, 1)
- Gm26782 (predicted gene, 26782)
- Pcsk6 (proprotein convertase subtilisin/kexin type 6)
- Inka2 (inka box actin regulator 2)
- Kcnd2 (potassium voltage-gated channel, Shal-related family, member 2)

Set: MGS1504 Murine ventricle transverse aortic constriction Gata4 heterozygotes v WT GSE5500
Study: GSE5500
